Set: IFITM3
Organism: Homo sapiens
Source: Harmonizome dataset CM4AI KOLF21J CRISPRi Gene Perturbation Atlas
Set type: gene perturbation
Association: gene-gene perturbation associations by differential expression of gene A following perturbation of gene B
Measurement: gene expression by RNA-seq
interferon induced transmembrane protein 3. The protein encoded by this gene is an interferon-induced membrane protein that helps confer immunity to influenza A H1N1 virus, West Nile virus, and dengue virus. Two transcript variants, only one of them protein-coding, have been found for this gene. Another variant encoding an N-terminally truncated isoform has been reported, but the full-length nature of this variant has not been determined. [provided by RefSeq, May 2012] (NCBI Entrez Gene Database, 10410)

Increased expression (270):
GJA3, HEATR9, TRIM15, FGL2, OR2A42, ZNF662, HES7, SOX14, GLYAT, RRAD, AZGP1, OR2J2, SDR9C7, SLC26A1, WDR87, ELF4, SLC6A18, RHOXF2B, COL20A1, CEMP1, SLC6A4, SLC6A2, SLC6A3, CARD18, USP26,
CHRNG, PAX4, SLC22A13, DMRTC1B, LRRIQ4, S100A5, RFX6, CRYGA, TAS2R13, ACOT12, ADH6, GRP, OIT3, PRR22, LVRN, GLRA3, OR2AJ1, MS4A15, BATF, XCL1, TNFSF18, C19orf67, MYOM2, MYOM3, PECAM1,
SLC9C2, ABCG5, F7, GUCY2F, IL18R1, PDILT, LOC114841035, AANAT, SIM1, SPI1, CEACAM8, TMPRSS6, PROX2, IQCF1, IFIT1B, TREX2, ASB4, FOXC2, GBP6, IRAG2, PHF24, CIMIP2C, DPEP2NB, PPIAP39, CIMIP3,
RHEX, MYMK, GSG1L2, CLEC20A, CCDC9B, SQOR, NECTIN4, SPATA22, ABCA9, CCDC42, C1orf162, SIM2, CXCL16, PTP4A1, OR8D4, NXPE2, CLDN2, PRB4, NKX2-6, ZNF436, LOC390937, DMBX1, SPRR2A, GDF10, WNT9B,
GPR84, OR2D2, SAMD11, PGA3, TACR2, SBSN, CELA2A, GJD2, MYOC, RNF113B, P2RY6, CLRN2, SMIM22, IL1B, ENTPD3, MORC1, APOB, CAGE1, ENDOU, GAL3ST2, GABRD, HSPB2, AMER2, ASTL, ACKR2,
C9orf57, FAM135B, TEX12, SFRP5, WDFY4, LRRC46, MYF6, LAIR1, BPIFB1, POU1F1, DQX1, PKHD1L1, C11orf91, AQP7, CXCR5, POF1B, CERKL, IRGM, GABRR1, DNAJB13, BRDT, RGS13, CDH19, AKNAD1, CDC20B,
PIK3C2G, GLT6D1, TDO2, OR6B1, PLA2G2C, ICAM2, TSPAN19, LOXL4, CDCP2, TMEM215, AHSG, DHRS9, OTP, CFH, SGCA, FOXS1, GJC2, PCDHGA12, DRC7, HRG, ETV3L, TCN1, APOL4, GALNT15, DND1,
LHX2, ANKRD2, OR14J1, TAPBPL, HTR4, RGS4, MSMP, CEL, UTS2R, PHGR1, DAPL1, SLC24A4, RHCE, LPIN3, ETFBKMT, PGLYRP1, GOLGA3, HAPLN4, TRAM1L1, OTOA, PHYHIP, SPAG17, PGBDF, CPLANE2, SNTB2,
CDK14, NAGK, COMMD3, KCNAB3, UBA1, IFNAR1, DGCR8, GOSR1, POGK, DCST1, CIMAP2, HAS1, SMIM41, GABRA1, CYP2A13, ARHGEF38, OR1F1, POM121L2, FGF8, DPP3, PLPPR4, SAFB2, ITPKB, PNPO, ANKRD31,
MAP3K20, TRMT2A, EEF1AKMT4, SDHB, BLCAP, UTP25, PRTN3, PCMTD1, ZNF562, FDPS, NPIPB6, SFSWAP, INPPL1, GRIA1, LAMP1, PWP2, SUPT20H, PSMD6, ASAP3, NOL6, PFKFB4, PPAT, RRP9, POMGNT1, PRMT2,
DOCK11, CLMB, UBXN6, SH2B1, PANK3, AATF, SEC61B, NPDC1, SLC14A1, NUDT18, PTRHD1, SNAI3, HAUS2, GSTO2, OIP5, MGME1, CCDC74A, CHMP2A, MIEF2, PLEKHJ1

Decreased expression (142):
NDST4, ICAM5, ALLC, CALCA, CRYGB, SYTL4, CACNA2D4, CMPK2, SH3PXD2A, ZNF471, GFI1B, SCIMP, GNA15, MYOT, CCR10, PCDHA7, IL5RA, AADACL3, TUBB1, MS4A4E, SOX7, TRIM73, RFPL3, PTGER4, STKLD1,
ZNF324B, C1R, PCDHA6, MMP28, GLI4, VAV1, PCDH19, H4C2, IGIP, REP15, ORM2, ADGRG3, KLK4, SPATA9, FAM151A, BHLHA15, CLEC4C, ADAM12, KIF1C-AS1, SLC17A7, PLB1, CCDC178, HIGD1A, HLTF, SLC5A2,
C1orf167, ZNF84, PHC1, ROR2, JMY, EML2, MISP3, SMG5, STOX1, PTPRT, FSTL1, PPP2R5C, VPS25, ATP10B, OTUB1, FURIN, RASL10B, SPCS3, GALNT6, GSDMB, FBXW8, MRAP, HSF5, PTCH2, CITED1,
PLEKHB1, ARL6IP5, SLC1A2, NIT1, GNB3, KDELR3, ZNF684, CHP2, HTR1A, POMK, FGD6, IRX3, GPR68, SH3GL2, ART3, EBF1, SMOC1, IFI16, SPSB4, CST3, CLSPN, C19orf84, CFAP52, UPP2, PLEKHG7,
RAB32, PACSIN3, ZNF841, TRIM41, ITFG2, KAT2B, ZMAT5, EVA1B, IMP4, CXorf38, TACC1, TEX30, CAMK2D, CAPN7, ARMC9, GRK3, MOB3C, ZFP36L2, ATP6V0D1, MTSS1, AGTPBP1, IFITM3, ACO2, UBXN2B, RFC2,
TLCD3A, CUX2, PRKCZ, KHDC1, TBC1D22A, C9orf78, MOAP1, PDIA3, C6orf141, WDR1, H2BC11, ECD, AKAP19, ERG, FKTN, CLMN, CAMKK2
